# CPC012 VCAP 24H-cid 755673-10.0

Organism: Homo sapiens
Source: Enrichr library LINCS L1000 Chem Pert
Set type: genes differentially expressed after treatment with a drug or compound
Resource: https://clue.io/

Up-regulated or higher (14):
ABCC6 C6orf62 CEP104 CLCNKB CRHR1 DAXX DIPK2B EHD1 EPM2A GYG2 HES1 LAMB4 OXCT1 ZSCAN16

Down-regulated or lower (17):
ABAT, AZU1, GPR65, GRB10, IKBKB, PLXDC1, PLXNA1, PROS1, PSMB5, RFPL2, RPL18, SIKE1, SLC22A1, SOD2, SPPL2B, SSTR3, ZNF83
